Set: BRD-A13195221_11-(4-Diethylamino-phenyl)-3-phenyl-2,3,4,5,10,11-hexahydro-dibenzo[b,e][1,4]dia_MCF7_6.0_h_10.0_um
Species: Homo sapiens
Database: Harmonizome dataset LINCS L1000 CMAP Signatures of Differentially Expressed Genes for Small Molecules
Set type: small molecule perturbation
Association: gene-small molecule associations by differential expression of gene following small molecule perturbation
Measurement: gene expression by L1000 assay

Increased expression (24):
CNPY3, HNRNPDL, S100A12, GRN, THBS1, EFNB2, 1060P11.3, IGL, TPD52L1, JUP, CTBP2, TRIB2, DDIT4, FCN1, LYN, TBC1D9, VEGFA, TSPAN13, MEIS2, NETO2, SHTN1, CA2, CD36, KLF5

Decreased expression (27):
ACOT9, ACTA2, ANXA1, ANXA5, CFI, CP, CXCL14, DCN, DDX3Y, DKK1, E2F2, FABP5, GATM, HOMER1, ID1, IFI27, MSX1, PEBP1, PTN, RBM34, RBP4, RPL38, RPS11, RPS27L, S100A2,
SFN, TFPI
